CPC013 HT29 6H-s1057-10.0
Homo sapiens, Enrichr library LINCS L1000 Chem Pert

Set type: genes differentially expressed after treatment with a drug or compound
Resource: https://clue.io/

Up-regulated or higher (58):
VAV3, CORT, GRID2, CACNA1D, ARID5A, BATF, GDI2, NAXD, ACSF2, ERLIN1, JUN, STAT1, DCAF10, CRY2, PTMA, TCERG1, CACNG5, RBM15B, ACO2, SORBS3, CRISP1, FAM184A, RAC2, C5, DSG2,
ADH5, COQ8A, MAIP1, ARHGEF15, CACNG4, HNF4G, COTL1, C1QB, CA14, DYNC2LI1, FZD1, CLCN7, ASRGL1, NOTCH1, CBLL1, MNAT1, CLPX, GYS1, TRIM13, APOE, FDFT1, CDH3, CROCC, FUT9, CPED1,
CBFA2T2, SNCA, GULP1, NQO2, COL8A2, WSB2, CCL25, AP3S2

Down-regulated or lower (25):
- WASHC3 (WASH complex subunit 3)
- BRAP (BRCA1 associated protein)
- PDE4DIP (phosphodiesterase 4D interacting protein)
- AURKA (aurora kinase A)
- BABAM2 (BRISC and BRCA1 A complex member 2)
- NFX1 (nuclear transcription factor, X-box binding 1)
- FUT6 (fucosyltransferase 6)
- NPRL3 (NPR3 like, GATOR1 complex subunit)
- TRMO (tRNA methyltransferase O)
- IDS (iduronate 2-sulfatase)
- MAP2K7 (mitogen-activated protein kinase kinase 7)
- SYNRG (synergin gamma)
- IREB2 (iron responsive element binding protein 2)
- GOLGB1 (golgin B1)
- ISL1 (ISL LIM homeobox 1)
- CD163 (CD163 molecule)
- FGA (fibrinogen alpha chain)
- TBC1D1 (TBC1 domain family member 1)
- CD84 (CD84 molecule)
- RERGL (RERG like)
- COPB2 (coat protein complex I subunit beta 2)
- LHX1 (LIM homeobox 1)
- KRT31 (keratin 31)
- CCNC (cyclin C)
- GGCX (gamma-glutamyl carboxylase)
